CRCGN009_HEPG2_24H:O15
Homo sapiens, Harmonizome dataset Carcinogenome Chemical Perturbation Carcinogenicity Signatures

(1e)-2-methyl-1-({[(methylamino)carbonyl]oxy}imino)-2-(methylsulfanyl)propane 5.26 um perturbation at 24 h in HEPG2 (Carcinogenome)

Set type: small molecule perturbation
Association: gene-small molecule perturbation associations by differential expression of gene following small molecule perturbation
Measurement: gene expression by L1000 assay

Increased expression (24):
ABCC5, DIPK1A, SQOR, MYLK, LCN2, LYN, ABHD4, E2F2, MAPKAPK5, CARMIL1, ABHD6, UBE2A, PLSCR1, ANO1, ADAM10, UFM1, AGL, P4HTM, GSTZ1, KLHL9, SRC, GATA3, RRS1, INPP4B

Decreased expression (27):
IARS2, GNAS, CCNB2, VAT1, TUBB6, TNFRSF21, OXA1L, ADI1, PCNA, PTPRK, TSPAN4, ST6GALNAC2, SLC7A5, TLR4, CHMP4B, PEG10, ALDH7A1, MTA1, CTSD, ATP11B, LDHD, ZNF586, CASP7, TXNDC9, HERPUD1,
MAPK13, RBM15B
